# BRD-K64634304_Retinoic acid_HCC515_24.0_h_40.0_um

Organism: Homo sapiens
Source: Harmonizome dataset LINCS L1000 CMAP Signatures of Differentially Expressed Genes for Small Molecules
Set type: small molecule perturbation
Association: gene-small molecule associations by differential expression of gene following small molecule perturbation
Measurement: gene expression by L1000 assay

Increased expression (11):
- BHLHE41 (basic helix-loop-helix family member e41)
- CD163 (CD163 molecule)
- CYP4B1 (cytochrome P450 family 4 subfamily B member 1)
- HMOX1 (heme oxygenase 1)
- KANK1 (KN motif and ankyrin repeat domains 1)
- KRT13 (keratin 13)
- MPZL2 (myelin protein zero like 2)
- MX1 (MX dynamin like GTPase 1)
- PTN (pleiotrophin)
- STK10 (serine/threonine kinase 10)
- TXNRD1 (thioredoxin reductase 1)

Decreased expression (9):
- ACTN1 (actinin alpha 1)
- ARPP19 (cAMP regulated phosphoprotein 19)
- CETN2 (centrin 2)
- COG2 (component of oligomeric golgi complex 2)
- CTTN (cortactin)
- ECI2 (enoyl-CoA delta isomerase 2)
- GSTM3 (glutathione S-transferase mu 3)
- IGFBP3 (insulin like growth factor binding protein 3)
- MAP7 (microtubule associated protein 7)
